Organism: Homo sapiens
Source: Harmonizome dataset Tahoe Therapeutics Tahoe 100M Perturbation Atlas
Set type: drug perturbation
Association: gene-drug perturbation associations by differential expression of gene following drug perturbation
Measurement: gene expression by RNA-seq

Increased expression (100):
- HSP90B1 (heat shock protein 90 beta family member 1)
- POTEF (POTE ankyrin domain family member F)
- CDH13 (cadherin 13)
- IGFBP3 (insulin like growth factor binding protein 3)
- SLC39A11 (solute carrier family 39 member 11)
- EGFR (epidermal growth factor receptor)
- P4HB (prolyl 4-hydroxylase subunit beta)
- AKAP12 (A-kinase anchoring protein 12)
- TRIO (trio Rho guanine nucleotide exchange factor)
- CANX (calnexin)
- PBX3 (PBX homeobox 3)
- ADAMTS6 (ADAM metallopeptidase with thrombospondin type 1 motif 6)
- TPM4 (tropomyosin 4)
- HSP90AB1 (heat shock protein 90 alpha family class B member 1)
- GBE1 (1,4-alpha-glucan branching enzyme 1)
- CENPF (centromere protein F)
- COL5A1 (collagen type V alpha 1 chain)
- PDIA3 (protein disulfide isomerase family A member 3)
- ABL2 (ABL proto-oncogene 2, non-receptor tyrosine kinase)
- ASPH (aspartate beta-hydroxylase)
- TPM3 (tropomyosin 3)
- CALR (calreticulin)
- ANKRD11 (ankyrin repeat domain 11)
- AHNAK (AHNAK nucleoprotein)
- HDAC9 (histone deacetylase 9)
- PRKAG2 (protein kinase AMP-activated non-catalytic subunit gamma 2)
- RPS6KA2 (ribosomal protein S6 kinase A2)
- IGFN1 (immunoglobulin like and fibronectin type III domain containing 1)
- TIMP2 (TIMP metallopeptidase inhibitor 2)
- DCLK2 (doublecortin like kinase 2)
- RND3 (Rho family GTPase 3)
- PALM2AKAP2 (PALM2 and AKAP2 fusion)
- MACF1 (microtubule actin crosslinking factor 1)
- COPA (coat protein complex I subunit alpha)
- PKM (pyruvate kinase M1/2)
- ERRFI1 (ERBB receptor feedback inhibitor 1)
- EFNA5 (ephrin A5)
- HSPA9 (heat shock protein family A (Hsp70) member 9)
- FOSL1 (FOS like 1, AP-1 transcription factor subunit)
- SIPA1L3 (signal induced proliferation associated 1 like 3)
- PTPN14 (protein tyrosine phosphatase non-receptor type 14)
- NPM1 (nucleophosmin 1)
- NCOR2 (nuclear receptor corepressor 2)
- DSPP (dentin sialophosphoprotein)
- ENO1 (enolase 1)
- FAM107B (family with sequence similarity 107 member B)
- GOLGB1 (golgin B1)
- MSN (moesin)
- FN1 (fibronectin 1)
- GPRC5A (G protein-coupled receptor class C group 5 member A)
- ABCA1 (ATP binding cassette subfamily A member 1)
- KCNQ5 (potassium voltage-gated channel subfamily Q member 5)
- ANKRD30B (ankyrin repeat domain 30B)
- FTL (ferritin light chain)
- PPP1R15A (protein phosphatase 1 regulatory subunit 15A)
- RAB11FIP3 (RAB11 family interacting protein 3)
- SET (SET nuclear proto-oncogene)
- DNAJC5 (DnaJ heat shock protein family (Hsp40) member C5)
- YWHAG (tyrosine 3-monooxygenase/tryptophan 5-monooxygenase activation protein gamma)
- IGF2BP2 (insulin like growth factor 2 mRNA binding protein 2)
- JUN (Jun proto-oncogene, AP-1 transcription factor subunit)
- SPDL1 (spindle apparatus coiled-coil protein 1)
- CACNA2D3 (calcium voltage-gated channel auxiliary subunit alpha2delta 3)
- NDRG1 (N-myc downstream regulated 1)
- ZFP36L1 (ZFP36 like 1 zinc finger CCCH-type)
- FLT1 (fms related receptor tyrosine kinase 1)
- ZEB1 (zinc finger E-box binding homeobox 1)
- DDIT4 (DNA damage inducible transcript 4)
- PDIA6 (protein disulfide isomerase family A member 6)
- ETS1 (ETS proto-oncogene 1, transcription factor)
- SEPTIN7 (septin 7)
- HIVEP2 (HIVEP zinc finger 2)
- HERC4 (HECT and RLD domain containing E3 ubiquitin protein ligase 4)
- INTS6 (integrator complex subunit 6)
- AGAP1 (ArfGAP with GTPase domain, ankyrin repeat and PH domain 1)
- CSTB (cystatin B)
- MYH9 (myosin heavy chain 9)
- SPIRE1 (spire type actin nucleation factor 1)
- XKR6 (XK related 6)
- GADD45B (growth arrest and DNA damage inducible beta)
- FMN2 (formin 2)
- MSI2 (musashi RNA binding protein 2)
- DGKG (diacylglycerol kinase gamma)
- HDGF (heparin binding growth factor)
- PEA15 (proliferation and apoptosis adaptor protein 15)
- MCL1 (MCL1 apoptosis regulator, BCL2 family member)
- AXL (AXL receptor tyrosine kinase)
- PPARD (peroxisome proliferator activated receptor delta)
- ADAM9 (ADAM metallopeptidase domain 9)
- NEDD4 (NEDD4 E3 ubiquitin protein ligase)
- SORBS2 (sorbin and SH3 domain containing 2)
- ERBIN (erbb2 interacting protein)
- ADARB1 (adenosine deaminase RNA specific B1)
- MAPKAP1 (MAPK associated protein 1)
- UACA (uveal autoantigen with coiled-coil domains and ankyrin repeats)
- ULK1 (unc-51 like autophagy activating kinase 1)
- DCAF7 (DDB1 and CUL4 associated factor 7)
- ZBTB43 (zinc finger and BTB domain containing 43)
- NSRP1 (nuclear speckle splicing regulatory protein 1)
- SUPT6H (SPT6 homolog, histone chaperone and transcription elongation factor)

Decreased expression (100):
- DCBLD2 (discoidin, CUB and LCCL domain containing 2)
- TMSB10 (thymosin beta 10)
- MT2A (metallothionein 2A)
- FBN1 (fibrillin 1)
- LOX (lysyl oxidase)
- COL1A2 (collagen type I alpha 2 chain)
- COL3A1 (collagen type III alpha 1 chain)
- CD44 (CD44 molecule (IN blood group))
- LOXL2 (lysyl oxidase like 2)
- THBS2 (thrombospondin 2)
- COL8A1 (collagen type VIII alpha 1 chain)
- HLA-B (major histocompatibility complex, class I, B)
- GAPDH (glyceraldehyde-3-phosphate dehydrogenase)
- SERPINE1 (serpin family E member 1)
- GPC6 (glypican 6)
- SOD2 (superoxide dismutase 2)
- COL5A2 (collagen type V alpha 2 chain)
- ZBTB20 (zinc finger and BTB domain containing 20)
- FNDC3B (fibronectin type III domain containing 3B)
- STAT1 (signal transducer and activator of transcription 1)
- PSD3 (pleckstrin and Sec7 domain containing 3)
- DPYSL3 (dihydropyrimidinase like 3)
- NHS (NHS actin remodeling regulator)
- HLA-C (major histocompatibility complex, class I, C)
- GLIS3 (GLIS family zinc finger 3)
- PLAT (plasminogen activator, tissue type)
- ITGB1 (integrin subunit beta 1)
- AUTS2 (activator of transcription and developmental regulator AUTS2)
- SERPINE2 (serpin family E member 2)
- CTSB (cathepsin B)
- MX2 (MX dynamin like GTPase 2)
- UBC (ubiquitin C)
- STC1 (stanniocalcin 1)
- SCD (stearoyl-CoA desaturase)
- PRSS23 (serine protease 23)
- B2M (beta-2-microglobulin)
- NAP1L1 (nucleosome assembly protein 1 like 1)
- TFPI (tissue factor pathway inhibitor)
- IFI16 (interferon gamma inducible protein 16)
- MT1X (metallothionein 1X)
- S100A4 (S100 calcium binding protein A4)
- PARP14 (poly(ADP-ribose) polymerase family member 14)
- IFIH1 (interferon induced with helicase C domain 1)
- IFITM1 (interferon induced transmembrane protein 1)
- FRMD5 (FERM domain containing 5)
- ADAR (adenosine deaminase RNA specific)
- NUCKS1 (nuclear casein kinase and cyclin dependent kinase substrate 1)
- ARL15 (ARF like GTPase 15)
- ANXA2 (annexin A2)
- SBF2 (SET binding factor 2)
- P4HA2 (prolyl 4-hydroxylase subunit alpha 2)
- MARCKS (myristoylated alanine rich protein kinase C substrate)
- MEIS2 (Meis homeobox 2)
- DDX5 (DEAD-box helicase 5)
- ATP13A3 (ATPase 13A3)
- TMSB4X (thymosin beta 4 X-linked)
- WWTR1 (WW domain containing transcription regulator 1)
- SLC25A37 (solute carrier family 25 member 37)
- SAMD9 (sterile alpha motif domain containing 9)
- ANKRD10 (ankyrin repeat domain 10)
- KIFAP3 (kinesin associated protein 3)
- IFIT3 (interferon induced protein with tetratricopeptide repeats 3)
- TUBB (tubulin beta class I)
- OGA (O-GlcNAcase)
- FRMD4A (FERM domain containing 4A)
- RIGI (RNA sensor RIG-I)
- RSAD2 (radical S-adenosyl methionine domain containing 2)
- NAV1 (neuron navigator 1)
- NF1 (neurofibromin 1)
- GLS2 (glutaminase 2)
- CAVIN1 (caveolae associated protein 1)
- TMOD1 (tropomodulin 1)
- TRIM22 (tripartite motif containing 22)
- PDE4D (phosphodiesterase 4D)
- IQGAP1 (IQ motif containing GTPase activating protein 1)
- PXDN (peroxidasin)
- IGF2R (insulin like growth factor 2 receptor)
- WTAP (WT1 associated protein)
- EHBP1 (EH domain binding protein 1)
- MAP4 (microtubule associated protein 4)
- TDRD7 (tudor domain containing 7)
- LRRC49 (leucine rich repeat containing 49)
- ZNFX1 (zinc finger NFX1-type containing 1)
- SDK1 (sidekick cell adhesion molecule 1)
- PODXL (podocalyxin like)
- TPT1 (tumor protein, translationally-controlled 1)
- HLA-E (major histocompatibility complex, class I, E)
- EIF2AK2 (eukaryotic translation initiation factor 2 alpha kinase 2)
- SAMD9L (sterile alpha motif domain containing 9 like)
- SDC4 (syndecan 4)
- PLAUR (plasminogen activator, urokinase receptor)
- TNIP1 (TNFAIP3 interacting protein 1)
- CALM1 (calmodulin 1)
- MAP3K2 (mitogen-activated protein kinase kinase kinase 2)
- NPR2 (natriuretic peptide receptor 2)
- ACTN4 (actinin alpha 4)
- KDM3A (lysine demethylase 3A)
- FTH1 (ferritin heavy chain 1)
- MB21D2 (Mab-21 domain containing 2)
- ARB2A (ARB2 cotranscriptional regulator A)

Gene set: Berberine (chloride hydrate)_A-172
Berberine (chloride hydrate) perturbation in A-172 cell line (Tahoe Therapeutics)
